aminohippuric acid-3076
Homo sapiens, Harmonizome dataset CMAP Signatures of Differentially Expressed Genes for Small Molecules

Set type: small molecule perturbation
Association: gene-small molecule associations by differential expression of gene following small molecule perturbation
Measurement: gene expression by microarray

Increased expression (100):
- ACTL8 (actin like 8)
- ALDH1L1 (aldehyde dehydrogenase 1 family member L1)
- AMH (anti-Mullerian hormone)
- APBB2 (amyloid beta precursor protein binding family B member 2)
- ATG10 (autophagy related 10)
- AXIN1 (axin 1)
- BCAS1 (brain enriched myelin associated protein 1)
- BCL2L10 (BCL2 like 10)
- BLNK (B cell linker)
- BMP7 (bone morphogenetic protein 7)
- BRS3 (bombesin receptor subtype 3)
- CACNA1I (calcium voltage-gated channel subunit alpha1 I)
- CBFA2T2 (CBFA2/RUNX1 partner transcriptional co-repressor 2)
- CCR5 (C-C motif chemokine receptor 5)
- CD59 (CD59 molecule (CD59 blood group))
- CDC42BPA (CDC42 binding protein kinase alpha)
- CDKN1C (cyclin dependent kinase inhibitor 1C)
- CEACAM6 (CEA cell adhesion molecule 6)
- CHRNA6 (cholinergic receptor nicotinic alpha 6 subunit)
- CLDN17 (claudin 17)
- CLEC1B (C-type lectin domain family 1 member B)
- COBLL1 (cordon-bleu WH2 repeat protein like 1)
- COL10A1 (collagen type X alpha 1 chain)
- COPE (coat protein complex I subunit epsilon)
- CPA4 (carboxypeptidase A4)
- CTIF (cap binding complex dependent translation initiation factor)
- DAB2 (DAB adaptor protein 2)
- DVL2 (dishevelled segment polarity protein 2)
- EDIL3 (EGF like and discoidin domains 3)
- ETV7 (ETS variant transcription factor 7)
- FER (FER tyrosine kinase)
- FEZ2 (fasciculation and elongation protein zeta 2)
- FGFBP1 (fibroblast growth factor binding protein 1)
- GDPD3 (glycerophosphodiester phosphodiesterase domain containing 3)
- GNAO1 (G protein subunit alpha o1)
- GOSR2 (golgi SNAP receptor complex member 2)
- GPC1 (glypican 1)
- GRIP2 (glutamate receptor interacting protein 2)
- GSK3A (glycogen synthase kinase 3 alpha)
- HFE (homeostatic iron regulator)
- HLA-DRB1 (major histocompatibility complex, class II, DR beta 1)
- HNRNPA3P1 (heterogeneous nuclear ribonucleoprotein A3 pseudogene 1)
- HOXC10 (homeobox C10)
- HOXC8 (homeobox C8)
- HPGD (15-hydroxyprostaglandin dehydrogenase)
- ICAM5 (intercellular adhesion molecule 5)
- ID4 (inhibitor of DNA binding 4)
- IGFBP5 (insulin like growth factor binding protein 5)
- IGL (immunoglobulin lambda locus)
- IL1R1 (interleukin 1 receptor type 1)
- INA (internexin neuronal intermediate filament protein alpha)
- IQCK (IQ motif containing K)
- KCNJ2 (potassium inwardly rectifying channel subfamily J member 2)
- KRT8 (keratin 8)
- KRT81 (keratin 81)
- LOX (lysyl oxidase)
- LRRC1 (leucine rich repeat containing 1)
- MAP4 (microtubule associated protein 4)
- MAST2 (microtubule associated serine/threonine kinase 2)
- MCC (MCC regulator of Wnt signaling pathway)
- MCM3AP (minichromosome maintenance complex component 3 associated protein)
- MFAP3L (microfibril associated protein 3 like)
- MID2 (midline 2)
- MUC4 (mucin 4, cell surface associated)
- MYL4 (myosin light chain 4)
- NKX3-1 (NK3 homeobox 1)
- NPR2 (natriuretic peptide receptor 2)
- NR6A1 (nuclear receptor subfamily 6 group A member 1)
- PADI1 (peptidyl arginine deiminase 1)
- PADI4 (peptidyl arginine deiminase 4)
- PALLD (palladin, cytoskeletal associated protein)
- PEG3 (paternally expressed 3)
- POLL (DNA polymerase lambda)
- POPDC3 (popeye domain cAMP effector 3)
- PPP2R5B (protein phosphatase 2 regulatory subunit B'beta)
- PTGIS (prostaglandin I2 synthase)
- PTPRJ (protein tyrosine phosphatase receptor type J)
- PYY (peptide YY)
- RAB11FIP3 (RAB11 family interacting protein 3)
- RAB33A (RAB33A, member RAS oncogene family)
- RASAL2 (RAS protein activator like 2)
- REPS2 (RALBP1 associated Eps domain containing 2)
- REST (RE1 silencing transcription factor)
- RMND5B (required for meiotic nuclear division 5 homolog B)
- RPRM (reprimo, TP53 dependent G2 arrest mediator homolog)
- RRAS2 (RAS related 2)
- SARDH (sarcosine dehydrogenase)
- TCEAL2 (transcription elongation factor A like 2)
- TCP11L1 (t-complex 11 like 1)
- TMC7 (transmembrane channel like 7)
- TPH1 (tryptophan hydroxylase 1)
- TRIM10 (tripartite motif containing 10)
- TULP2 (TUB like protein 2)
- TYMP (thymidine phosphorylase)
- UAP1L1 (UDP-N-acetylglucosamine pyrophosphorylase 1 like 1)
- VSX1 (visual system homeobox 1)
- WDTC1 (WD and tetratricopeptide repeats 1)
- WSCD1 (WSC domain sialate O sulfotransferase 1)
- ZIC3 (Zic family zinc finger 3)
- ZNF362 (zinc finger protein 362)

Decreased expression (98):
- AAR2 (AAR2 splicing factor)
- ADM (adrenomedullin)
- AGBL5 (AGBL carboxypeptidase 5)
- AMPD2 (adenosine monophosphate deaminase 2)
- ANXA3 (annexin A3)
- AP4M1 (adaptor related protein complex 4 subunit mu 1)
- ARHGAP4 (Rho GTPase activating protein 4)
- ARHGEF1 (Rho guanine nucleotide exchange factor 1)
- ARMC6 (armadillo repeat containing 6)
- ATP6V0E2 (ATPase H+ transporting V0 subunit e2)
- BCL7A (BAF chromatin remodeling complex subunit BCL7A)
- BEX1 (brain expressed X-linked 1)
- C9orf40 (chromosome 9 open reading frame 40)
- CBL (Cbl proto-oncogene)
- CCNJ (cyclin J)
- CD82 (CD82 molecule)
- CDKN2D (cyclin dependent kinase inhibitor 2D)
- CENPT (centromere protein T)
- CHML (CHM like Rab escort protein)
- CHMP7 (charged multivesicular body protein 7)
- CHRNB1 (cholinergic receptor nicotinic beta 1 subunit)
- CLEC16A (C-type lectin domain containing 16A)
- COLQ (collagen like tail subunit of asymmetric acetylcholinesterase)
- CORO7 (coronin 7)
- CRYBB2P1 (crystallin beta B2 pseudogene 1)
- CRYL1 (crystallin lambda 1)
- CTSD (cathepsin D)
- DEPDC5 (DEP domain containing 5, GATOR1 subcomplex subunit)
- DGKE (diacylglycerol kinase epsilon)
- DHRS7B (dehydrogenase/reductase 7B)
- DRC9 (dynein regulatory complex subunit 9)
- FAM184A (family with sequence similarity 184 member A)
- FBXL15 (F-box and leucine rich repeat protein 15)
- FEM1C (fem-1 homolog C)
- FHIP2B (FHF complex subunit HOOK interacting protein 2B)
- G6PD (glucose-6-phosphate dehydrogenase)
- GPR85 (G protein-coupled receptor 85)
- H1-5 (H1.5 linker histone, cluster member)
- H3C2 (H3 clustered histone 2)
- H4C5 (H4 clustered histone 5)
- HCAR3 (hydroxycarboxylic acid receptor 3)
- HERC3 (HECT and RLD domain containing E3 ubiquitin protein ligase 3)
- HK1 (hexokinase 1)
- IDI2-AS1 (IDI2 antisense RNA 1)
- IL12B (interleukin 12B)
- IL4R (interleukin 4 receptor)
- ITGA10 (integrin subunit alpha 10)
- ITPA (inosine triphosphatase)
- JUNB (JunB proto-oncogene, AP-1 transcription factor subunit)
- KIAA0319L (KIAA0319 like)
- LHFPL6 (LHFPL tetraspan subfamily member 6)
- LINC00339 (long independently transcribed non-coding RNA 339)
- LRP3 (LDL receptor related protein 3)
- LRRC41 (leucine rich repeat containing 41)
- MMACHC (metabolism of cobalamin associated C)
- MON1B (MON1 vesicular trafficking associated B)
- MTCP1 (mature T cell proliferation 1)
- MYNN (myoneurin)
- NABP2 (nucleic acid binding protein 2)
- NACA2 (nascent polypeptide associated complex subunit alpha 2)
- NAG18
- NDE1 (nudE neurodevelopment protein 1)
- NOCT (nocturnin)
- NUPR1 (nuclear protein 1, transcriptional regulator)
- PARP11 (poly(ADP-ribose) polymerase family member 11)
- PHC1 (polyhomeotic homolog 1)
- PIP5K1A (phosphatidylinositol-4-phosphate 5-kinase type 1 alpha)
- PITPNM1 (phosphatidylinositol transfer protein membrane associated 1)
- PITX2 (paired like homeodomain 2)
- PROS1 (protein S)
- RAC3 (Rac family small GTPase 3)
- RNF121 (ring finger protein 121)
- RNF122 (ring finger protein 122)
- RPP25 (ribonuclease P/MRP subunit p25)
- SERGEF (secretion regulating guanine nucleotide exchange factor)
- SH3TC1 (SH3 domain and tetratricopeptide repeats 1)
- SLC15A3 (solute carrier family 15 member 3)
- SLC9A1 (solute carrier family 9 member A1)
- SLC9A8 (solute carrier family 9 member A8)
- SP1 (Sp1 transcription factor)
- SP140 (SP140 nuclear body protein)
- SPON2 (spondin 2)
- SSBP3 (single stranded DNA binding protein 3)
- STAG3L4 (STAG3 cohesin complex component like 4 (pseudogene))
- STIMATE (STIM activating enhancer)
- TFAP4 (transcription factor AP-4)
- TLCD3A (TLC domain containing 3A)
- TLR8 (toll like receptor 8)
- TMC5 (transmembrane channel like 5)
- UNC93B1 (unc-93B1 regulator of TLR signaling)
- VPS54 (VPS54 subunit of GARP complex)
- WDR33 (WD repeat domain 33)
- WDR46 (WD repeat domain 46)
- ZNF215 (zinc finger protein 215)
- ZNF428 (zinc finger protein 428)
- ZNF480 (zinc finger protein 480)
- ZNF862 (zinc finger protein 862)
- ZSCAN16 (zinc finger and SCAN domain containing 16)
